Organism: Homo sapiens
Source: Enrichr library LINCS L1000 Chem Pert
Set type: genes differentially expressed after treatment with a drug or compound
Resource: https://clue.io/

Up-regulated or higher (41):
- DMAC2 (distal membrane arm assembly component 2)
- TBC1D1 (TBC1 domain family member 1)
- IGF2R (insulin like growth factor 2 receptor)
- KCNJ12 (potassium inwardly rectifying channel subfamily J member 12)
- AP2B1 (adaptor related protein complex 2 subunit beta 1)
- CAPN9 (calpain 9)
- P2RX5 (purinergic receptor P2X 5)
- AAGAB (alpha and gamma adaptin binding protein)
- CBLL1 (Cbl proto-oncogene like 1)
- EID1 (EP300 interacting inhibitor of differentiation 1)
- KCND3 (potassium voltage-gated channel subfamily D member 3)
- CPNE6 (copine 6)
- FRMPD1 (FERM and PDZ domain containing 1)
- OR10J1 (olfactory receptor family 10 subfamily J member 1)
- ARB2A (ARB2 cotranscriptional regulator A)
- ECEL1 (endothelin converting enzyme like 1)
- KIRREL1 (kirre like nephrin family adhesion molecule 1)
- PPP2R5D (protein phosphatase 2 regulatory subunit B'delta)
- ITGA2B (integrin subunit alpha 2b)
- NEU2 (neuraminidase 2)
- GNL3L (G protein nucleolar 3 like)
- CHCHD7 (coiled-coil-helix-coiled-coil-helix domain containing 7)
- ADSL (adenylosuccinate lyase)
- PYGL (glycogen phosphorylase L)
- ZKSCAN4 (zinc finger with KRAB and SCAN domains 4)
- COCH (cochlin)
- HUS1 (HUS1 checkpoint clamp component)
- IGFALS (insulin like growth factor binding protein acid labile subunit)
- SMARCA4 (SWI/SNF related BAF chromatin remodeling complex subunit ATPase 4)
- ATXN10 (ataxin 10)
- UTP14A (UTP14A small subunit processome component)
- ARHGAP19 (Rho GTPase activating protein 19)
- CDK10 (cyclin dependent kinase 10)
- AGGF1 (angiogenic factor with G-patch and FHA domains 1)
- FBXO24 (F-box protein 24)
- CDKL3 (cyclin dependent kinase like 3)
- CASQ2 (calsequestrin 2)
- IGSF3 (immunoglobulin superfamily member 3)
- ARHGAP22 (Rho GTPase activating protein 22)
- NR0B1 (nuclear receptor subfamily 0 group B member 1)
- CTRB2 (chymotrypsinogen B2)

Down-regulated or lower (80):
CACNB1, DEGS1, KIF14, FTCD, ATP6V1C1, NUS1P3, SMNDC1, CHIC2, STAT3, KLHL21, LPGAT1, HR, NRG1, ARID5B, DNAJA3, ENTREP3, CEP85, JADE2, RFC2, PLSCR3, ARHGAP25, SGCB, HCN2, SPAG7, TMCO1,
MAPKAPK2, CTRL, CUL4B, AMDHD2, GRIK1, NMT1, SH3BP5, CTF1, CYP27B1, DSG2, FKBP4, FCGBP, RALA, LHX1, HTATSF1, IGSF9B, PPAT, JMJD6, SKIC2, ACTB, DNAL4, HDAC6, GNPDA1, MAP2K5, AUP1,
KIF5C, RHOV, ARIH2, C3, AURKA, HROB, PTK2B, CEACAM5, ADSL, PSMD2, RECK, CD63, GPR137, C6orf120, DEPDC5, ELAC1, ITGB3BP, ELF5, DMAC2L, DMXL2, METRN, CCNT2, CLEC16A, DNAH6, RPN1,
COQ8A, EED, ACAA1, STAT5B, ANGPTL2

Gene set: CPC013 HT29 6H-hy-50940-10.0
